A-Vietnam-1203-2004(H5N1)_24Hour_None_GSE43204
Homo sapiens, Harmonizome dataset GEO Signatures of Differentially Expressed Genes for Viral Infections

Study: GSE43204
Link: http://www.ncbi.nlm.nih.gov/geo/query/acc.cgi?acc=GSE43204
Set type: virus perturbation
Association: gene-virus associations by differential expression of gene following viral infection
Measurement: gene expression by microarray

Increased expression (300):
LOC100996342, SUZ12, AHI1, ACYP2, RSRC2, TRA2A, TNFAIP3, POTED, ZNF436-AS1, IQUB, SSH2, TOMM34, SNX31, ANKRD42, TNF, ERAS, UPP1, MRC1, LOC100506473, GOLGA6L6, PROX1, POLE4, CXCL9, MIR22HG, ZNF709,
CD69, ATP13A5, OTOL1, MTMR7, HSF5, RSPH9, CDKL1, MT1H, PBLD, HCST, CCL26, CRYBB3, GJA10, BTN2A1, FGFBP2, TGM4, ERCC6L2, PRRG4, RFPL1, WRAP53, BAG3, RPL21, SSU72, COLEC11, CALM1,
HIVEP1, APH1A, CRIP1, LSM3, ZNF99, PSMD8, URGCP, RSAD2, MT1B, DLX2, NCR3, SERINC4, CA5B, ITLN2, PTCH1, AURKC, ITGAD, ADGRF5, GUCA1B, PRSS2, PRPH2, MAP2K3, FUNDC2, DDX3Y, ID2,
ANK1, GPCPD1, CDC20B, RGS2, FOSB, NUFIP1, LOC100190986, FABP5, UTP3, ACTA1, EGR2, DRC8, RNASEH2C, PPBP, KLHL18, NFYB, CD209, PPIL4, PYGM, SPDYE1, CDC42EP3, SRM, C9orf153, BCOR, HBA2,
FOS, MT1G, ZNF770, DEPDC7, MYOM3, PNMT, SSR1, PHPT1, AVIL, EPHA4, NR4A1, USP45, GAGE7, OLA1, ARRDC3, GTF2A2, NAV2, PGM5, MORN2, ETV4, COX4I1, CPEB2, ELMO1, OSTCP1, ZNF681,
IRX5, CSF2, IL23A, SAGE1, TSTD3P, PTP4A1, CDH16, BACC1, FAM43A, CTXN3, MEF2A, LVRN, TSBP1, LOC100996579, ATF5, NR4A2, RPF1, FUOM, MRPL11, EPCIP-AS1, CHMP3, RPSA, LINC00216, WDR49, ZNF273,
HP, POM121, DNAJB4, RRAD, MXD1, LOC100507165, CHD2, TBCC, PAPLN, LOC100127886, SLC25A39, MKRN7P, C1S, TMA7, CAPNS1, LOC399491, ANKRD36, CFHR5, TNFSF14, BCL10, GAST, CDKL2, GPR84, PFKFB2, RPL17,
LRCH3, ACSM2A, NKAPP1, LOC100505771, GPHRB, HRAS, LOC100507140, BNC1, PHYHIPL, COX6A2, PMS2P4, CCDC74B, CD84, MFAP3L, CPNE9, POLR2J, GIMAP7, IL21, IMMP1L, SKA2, MSRA, SEMG2, ATP8A2, TMCO2, SMC4,
ATP2A1, LOC728175, RPS2, CD83, BPIFC, EAF1, GLIPR1L1, CECR7, RIMS2, BAX, CDO1, PLEK, HERC5, ARHGAP30, IL20RA, PTX3, E2F1, KLK14, LOC541467, MAFB, IL2, GATA3, NR4A3, MSX2, DRC7,
TRPM7, MUC12, IFIT5, CDNF, ZFC3H1, TBX3, CFP, FABP3, DACH1, CHD8, STPG4, IPMK, SOX21, DEAF1, SOD2, HMGA2, CCDC62, PAM16, SLC2A2, LOC100505592, NEUROD4, TUBD1, IFI44L, H4C1, CXCL11,
EIF1AY, GNG5, CRY1, LOC114224, SRSF7, RAB4A, LINC00261, RP9P, LOC100506557, TMPRSS12, CD19, FDX2, SELPLG, NCOA7, PIF1, FLJ42627, YTHDC1, RNF10, DSCAML1, MRPL34, SPTY2D1, IFIT2, NUDT14, SFTA1P, POLR3G,
SNRPB2, NAXE, FOXD4, LINC00328, KRTAP8-1, KCNJ2, CSNK2A2, NECAP1, GATA4, RBM25, HOXA5, INIP, SPATA8, UBE2V1, ZNF253, SETD5, NDUFB10, ARPC4-TTLL3, NOL8, WFDC13, MED31, OSTM1, REXO6P, LINC01555, OST4

Decreased expression (300):
TNFRSF19 SERPINA4 MOCS1 TNIK IPO4 CYP2A7P1 ARHGAP9 ARHGAP22 MAP4 IRAK3 ZNF561 FBLN1 GPRC5B LMO7 LRRC8A MTR ZNRF1 MGA ENTPD3 PMPCA HSP90B1 AMOT PURG LINC02693 RIPPLY2
RWDD2A SMAD3 MMP2 SLC46A3 PLEKHH1 ZNF641 TACSTD2 DOCK4 PNPLA6 MYH9 RAB11FIP4 TMEM231 MVK PLEKHF1 CEP41 SIRT3 DPY19L1P1 PPP1R3E EEF2K TGFBI MCM3 PRKY PROS1 MGC24103 SOCS6
GLG1 PHLPP1 L1CAM CYP3A7 TMEM130 LRRC3 POLE2 OVCA2 SLC2A1 TMEM144 TC2N TMEM242 UBA7 INTS7 JAZF1 LOXL2 GJB2 CPSF4 RBPMS2 ZNF79 COL4A5 THUMPD1 FOXP2 IFT70A CEP68
ADGRL3 RNF5 TDRD6 LYPD6 LOC100240734 RHOT2 CD99 FAM131A ZNF280D COX15 CCDC121 ACAA1 SEPTIN5 POLD4 BRAT1 CYBC1 BTBD9 ATP11A CA13 LIF PLD1 OFD1 SYNJ2BP RRM1 ITGAX
BOLA1 PYGB CLDN3 DHRS7B PLXND1 DIAPH2 ZNF524 MMP16 DGAT2 CGN TIGD2 HK2 NFIA RALGPS2 SH3TC2 IGSF10 TEX47 CTNND1 FYCO1 RABAC1 SHROOM4 SLC33A2 NUDT12 LDLRAP1 MRPL55
GK5 PCBP1 RALGAPA2 CCPG1 ARHGEF25 NAA30 COA3 KRT6C NMNAT3 FAM221A RASSF4 ROR1 EFTUD2 MYO9B GUSBP10 PSRC1 PGK1 ELL3 AHNAK2 P3H3 EPPK1 STK31 CCDC127 PEAK1 GM2A
PLPP6 RALGPS1 OXNAD1 TBC1D25 ALG1 DENND2D DHCR24 CLDN22 PALMD ZNF516 NPHP4 CLIP3 CNOT1 PARG CFB EDIL3 CHIC1 HFE APMAP MGAT5 GLB1L2 SPIN4 MRPL49 SLC16A7 LINC01559
C1orf74 ADGRG1 MRPS30 DYNC2I1 KLF3 HPSE FSTL1 TOR4A TLR6 PLCH1 FBXO46 B4GALT1 CNP UBR4 PSTK ATG14 ATP2C2 CD5L TMCO4 KLF12 RASA4 RAB40C NID1 IST1 MYORG
SARM1 HEMK1 FZD2 MPLKIP TMEM270 C17orf100 PTPRN2 NSMCE1 AP2A2 LOC100131053 RPTOR CDX2 HLA-J ZSCAN20 METAP1 CNTNAP3B TULP4 PPP1R12C COL6A1 MACC1 ZFAND3 PAWR THEM6 APOBEC3B CRACDL
TRIP12 GIT1 SCD5 GATD1 LOXL1-AS1 LOC100507022 MAML1 NT5C RHOJ SYNM GGACT ENO2 OSBPL3 VPS16 CRIM1 TMEM205 CAPN13 ZFYVE26 PLEKHG2 PPIP5K1 GRTP1 AKAP11 RHPN1-AS1 C1QTNF3 CCDC87
RRP1 LOC401317 XKRX CARD16 PHF21A RDX DNAH5 CASC3 SLC13A5 TRIM59 ACP3 TANC2 CAMK1 CC2D2A CTNNB1 BCAP31 INTS5 NDRG4 POU2F3 RTTN OGT SLCO3A1 TSPAN9 ZNF527 RGP1
SH3GL1 ARHGAP8 SLC26A9 DCAF4 PIK3CD LIMD1 GUCY1B1 KLHL22 PYDC1 VPS28 MCAM SLC52A3 SMARCA2 SPATA6L CLDN10 PLCG2 PCYT1B IQSEC1 RFESD PPCDC MAP3K7 GOT1 LIPC KCNK17 OGDHL
